Gene list: CPC018 A375 6H-piceatannol-10.0
Species: Homo sapiens
Database: Enrichr library LINCS L1000 Chem Pert
Set type: genes differentially expressed after treatment with a drug or compound
Resource: https://clue.io/

Up-regulated or higher (34):
- AASS (aminoadipate-semialdehyde synthase)
- ADD3 (adducin 3)
- ANKRD12 (ankyrin repeat domain 12)
- APC2 (APC regulator of Wnt signaling pathway 2)
- ARHGAP25 (Rho GTPase activating protein 25)
- ARTN (artemin)
- ASPN (asporin)
- B9D2 (B9 domain containing 2)
- BBX (BBX high mobility group box domain containing)
- BCR (BCR activator of RhoGEF and GTPase)
- BTF3P11 (basic transcription factor 3 pseudogene 11)
- CAP2 (cyclase associated actin cytoskeleton regulatory protein 2)
- CD33 (CD33 molecule)
- CD81 (CD81 molecule)
- CDC45 (cell division cycle 45)
- CEP57 (centrosomal protein 57)
- CEP97 (centrosomal protein 97)
- CLN3 (CLN3 lysosomal/endosomal transmembrane protein, battenin)
- CRY2 (cryptochrome circadian regulator 2)
- DICER1 (dicer 1, ribonuclease III)
- DNAJC9 (DnaJ heat shock protein family (Hsp40) member C9)
- DTL (denticleless E3 ubiquitin protein ligase adapter)
- EP300 (EP300 lysine acetyltransferase)
- GRN (granulin precursor)
- GYS1 (glycogen synthase 1)
- HSP90B1 (heat shock protein 90 beta family member 1)
- HSPH1 (heat shock protein family H (Hsp110) member 1)
- IGHM (immunoglobulin heavy constant mu)
- MELK (maternal embryonic leucine zipper kinase)
- PLS1 (plastin 1)
- PTK2B (protein tyrosine kinase 2 beta)
- SMC1A (structural maintenance of chromosomes 1A)
- SYNGR3 (synaptogyrin 3)
- TSPAN3 (tetraspanin 3)

Down-regulated or lower (14):
- AMDHD2 (amidohydrolase domain containing 2)
- APMAP (adipocyte plasma membrane associated protein)
- APPBP2 (amyloid beta precursor protein binding protein 2)
- CDC14B (cell division cycle 14B)
- FERMT2 (FERM domain containing kindlin 2)
- INPP5D (inositol polyphosphate-5-phosphatase D)
- NPAS2 (neuronal PAS domain protein 2)
- P2RY14 (purinergic receptor P2Y14)
- PIK3R3 (phosphoinositide-3-kinase regulatory subunit 3)
- PLEKHH3 (pleckstrin homology, MyTH4 and FERM domain containing H3)
- RBKS (ribokinase)
- TAF6 (TATA-box binding protein associated factor 6)
- TDRD3 (tudor domain containing 3)
- TLE6 (TLE family member 6, subcortical maternal complex member)
